Gene list: CPC014 HA1E 6H-BRD-U86922168-10.0
Species: Homo sapiens
Database: Enrichr library LINCS L1000 Chem Pert
Set type: genes differentially expressed after treatment with a drug or compound
Resource: https://clue.io/

Up-regulated or higher (89):
ADAM23 AKIRIN2-AS1 AMDHD2 ANKRD10 ANKRD36BP2 AOC4P AP2S1 ARL6IP1 ARMC8 ATRX AURKA BSPRY C2orf42 C3 CACNA1B CASKIN2 CD44 CDK1 CEACAM7 CEP104 CGGBP1 CNTFR COL1A1 COMMD10 CORO1A
CYLD CYP46A1 DDT DIAPH3 DICER1 DMAC2 DPT DTNB EDA EEF2 EI24 ELAC2 FN1 FNBP1 GABRA4 GIN1 GLRA3 GULP1 HEMK1 HNF4G HSF1 HSP90B1 HSPH1 IGHM IPPK
KAT8 KATNA1 KIF14 KIF18B KXD1 LEPR MAP2K2 MEIS3P1 NBR1 NCR3 NREP ODR4 OXSR1 P4HA2 PHGDH PLA2G2E PTK2B PWP1 RAD50 RAD9A RBFOX1 REEP4 REG1CP RFC2 RHOV
SPEN SPR TAF1A TBC1D1 TBC1D31 TFDP1 TIPARP TLCD3A TRIM13 UBE2C UTP14A ZNF586 ZNRF4 ZW10

Down-regulated or lower (114):
- RAP1GAP (RAP1 GTPase activating protein)
- SMNDC1 (survival motor neuron domain containing 1)
- COCH (cochlin)
- KBTBD11 (kelch repeat and BTB domain containing 11)
- FSD1 (fibronectin type III and SPRY domain containing 1)
- FOXN1 (forkhead box N1)
- AASDHPPT (aminoadipate-semialdehyde dehydrogenase-phosphopantetheinyl transferase)
- TMCO1 (transmembrane and coiled-coil domains 1)
- HLA-DRA (major histocompatibility complex, class II, DR alpha)
- CCL5 (C-C motif chemokine ligand 5)
- APMAP (adipocyte plasma membrane associated protein)
- ABHD6 (abhydrolase domain containing 6, acylglycerol lipase)
- AFF3 (ALF transcription elongation factor 3)
- CTAG2 (cancer/testis antigen 2)
- CALY (calcyon neuron specific vesicular protein)
- ADAM28 (ADAM metallopeptidase domain 28)
- CEP85 (centrosomal protein 85)
- ACVR1B (activin A receptor type 1B)
- COX7C (cytochrome c oxidase subunit 7C)
- CLEC1B (C-type lectin domain family 1 member B)
- ARID5B (AT-rich interaction domain 5B)
- TSKU (tsukushi, small leucine rich proteoglycan)
- ADSL (adenylosuccinate lyase)
- CDC14B (cell division cycle 14B)
- CANT1 (calcium activated nucleotidase 1)
- CEACAM3 (CEA cell adhesion molecule 3)
- AICDA (activation induced cytidine deaminase)
- GPER1 (G protein-coupled estrogen receptor 1)
- CCHCR1 (coiled-coil alpha-helical rod protein 1)
- RAI14 (retinoic acid induced 14)
- CD207 (CD207 molecule)
- COPS8 (COP9 signalosome subunit 8)
- CIRBP (cold inducible RNA binding protein)
- CPA2 (carboxypeptidase A2)
- ABI2 (abl interactor 2)
- WASHC4 (WASH complex subunit 4)
- BHLHE40 (basic helix-loop-helix family member e40)
- BIRC2 (baculoviral IAP repeat containing 2)
- MAPKAPK2 (MAPK activated protein kinase 2)
- SPDL1 (spindle apparatus coiled-coil protein 1)
- ALDOA (aldolase, fructose-bisphosphate A)
- GGA1 (golgi associated, gamma adaptin ear containing, ARF binding protein 1)
- NUDT18 (nudix hydrolase 18)
- NALF2 (NALCN channel auxiliary factor 2)
- CDK7 (cyclin dependent kinase 7)
- DBP (D-box binding PAR bZIP transcription factor)
- GABRR2 (gamma-aminobutyric acid type A receptor subunit rho2)
- ETAA1 (ETAA1 activator of ATR kinase)
- IGHM (immunoglobulin heavy constant mu)
- CALM1 (calmodulin 1)
- CAPG (capping actin protein, gelsolin like)
- CTAGE11P (CTAGE family member 11, pseudogene)
- ARID3B (AT-rich interaction domain 3B)
- FAM182B (family with sequence similarity 182 member B)
- TAX1BP1 (Tax1 binding protein 1)
- FTSJ1 (FtsJ RNA 2'-O-methyltransferase 1)
- MBNL1 (muscleblind like splicing regulator 1)
- ENDOU (endonuclease, poly(U) specific)
- ABCE1 (ATP binding cassette subfamily E member 1)
- ASAP2 (ArfGAP with SH3 domain, ankyrin repeat and PH domain 2)
- TIMM22 (translocase of inner mitochondrial membrane 22)
- BRINP3 (BMP/retinoic acid inducible neural specific 3)
- ZNF274 (zinc finger protein 274)
- EHMT1 (euchromatic histone lysine methyltransferase 1)
- DAXX (death domain associated protein)
- CTBS (chitobiase)
- ALOX5AP (arachidonate 5-lipoxygenase activating protein)
- CD7 (CD7 molecule)
- OR10J1 (olfactory receptor family 10 subfamily J member 1)
- CEP72 (centrosomal protein 72)
- CTR9 (CTR9 component of Paf1/RNA polymerase II complex)
- CREB1 (cAMP responsive element binding protein 1)
- CLEC2B (C-type lectin domain family 2 member B)
- CENPE (centromere protein E)
- CEP97 (centrosomal protein 97)
- IL6ST (interleukin 6 cytokine family signal transducer)
- ATP6V1C1 (ATPase H+ transporting V1 subunit C1)
- CACNB1 (calcium voltage-gated channel auxiliary subunit beta 1)
- CXCL9 (C-X-C motif chemokine ligand 9)
- HTR5A (5-hydroxytryptamine receptor 5A)
- CIB2 (calcium and integrin binding family member 2)
- CRISP1 (cysteine rich secretory protein 1)
- HOMER2 (homer scaffold protein 2)
- COPZ2 (coat protein complex I subunit zeta 2)
- DCAF8 (DDB1 and CUL4 associated factor 8)
- HECA (HECA ribonucleoprotein granule regulator)
- TMEM230 (transmembrane protein 230)
- CIAPIN1 (cytokine induced apoptosis inhibitor 1)
- DTX2 (deltex E3 ubiquitin ligase 2)
- FGFR3 (fibroblast growth factor receptor 3)
- ELK1 (ETS transcription factor ELK1)
- BBS7 (Bardet-Biedl syndrome 7)
- CPOX (coproporphyrinogen oxidase)
- AHCYL2 (adenosylhomocysteinase like 2)
- AP3S2 (adaptor related protein complex 3 subunit sigma 2)
- ASS1 (argininosuccinate synthase 1)
- BIRC3 (baculoviral IAP repeat containing 3)
- COPB2 (coat protein complex I subunit beta 2)
- LYRM1 (LYR motif containing 1)
- GOLT1B (golgi transport 1B)
- DOCK2 (dedicator of cytokinesis 2)
- QTMAN (queuosine-tRNA mannosyltransferase)
- CUL4B (cullin 4B)
- CHN2 (chimerin 2)
- ZNF821 (zinc finger protein 821)
- PPP1R12B (protein phosphatase 1 regulatory subunit 12B)
- EZR (ezrin)
- MEST (mesoderm specific transcript)
- DAAM2 (dishevelled associated activator of morphogenesis 2)
- LIMCH1 (LIM and calponin homology domains 1)
- FOXD2 (forkhead box D2)
- H4C4 (H4 clustered histone 4)
- ALDH9A1 (aldehyde dehydrogenase 9 family member A1)
- CDC25C (cell division cycle 25C)
